Organism: Homo sapiens
Source: ChEA3 benchmark signatures
Content: genes that go down after a single transcription factor is knocked out, knocked down or overexpressed (GEO study)

Genes (468):
AARS1, ABCF1, ACADM, ACLY, ACTN4, ADAR, ADSL, AFG3L2, AHCYL1, AIMP2, AKR1C3, ALDOA, AMOTL2, ANP32A, ANP32B, ANXA5, ANXA7, AP2M1, APEX1, ARMCX6, ASNS, ASS1, ATF1, ATF4, ATIC,
ATP5F1A, ATP5F1B, ATP6AP1, ATP6V0B, ATP6V0D1, ATRAID, AVPI1, BANF1, BEX3, BLCAP, BOD1, BRD9, BSG, BTBD1, BTBD3, BTF3, C1QBP, CBX3, CBX4, CCN1, CCNB1IP1, CCT2, CCT3, CCT6A, CCT7,
CD55, CD81, CD83, CDCA7L, CDK1, CDK2AP1, CDK4, CDK5RAP3, CDKN2A, CEBPB, CHCHD10, CHCHD2, CHMP1B, CITED4, CKS1B, CLPTM1L, CMSS1, CNBP, CNIH1, COASY, COPS3, CPNE1, CPS1, CREG1, CRTC3,
CS, CSDE1, CSE1L, CSNK2B, CSRP1, CTPS1, CTR9, CTSL, CUTA, CXCR4, DACT2, DAP3, DAZAP1, DDB1, DDIT4, DDX21, DDX39B, DDX5, DEGS1, DEK, DHCR24, DHX15, DKC1, DNAJA3, DNAJB11,
DNMT1, DPM1, DSG2, DSP, DUSP1, DUSP12, DUT, DYNLT3, ECH1, ECHS1, ECI1, EDF1, EEF1A2, EEF1D, EEF2, EIF1, EIF1AX, EIF2S2, EIF2S3, EIF3CL, EIF3D, EIF3G, EIF3I, EIF3L, EIF4A1,
EIF4A3, EIF4EBP1, EIF4G2, EIF6, ENO1, EPB41L4A-AS1, EPRS1, ERP29, ETF1, ETFA, FADS1, FHL2, FLNA, FOXF2, FOXQ1, FTL, GAGE5, GARS1, GCSHP5, GDA, GDI2, GGCT, GHITM, GLOD4, GMNN,
GNG10, GNG11, GOLGA8A, GOLGA8B, GOLPH3, GPI, GRN, GTF2IP1, H1-0, H2AC19, H2AC6, H2AZ1, H2BC12, H3-3B, HADHB, HAX1, HERPUD1, HEXB, HIF1A, HLA-A, HLA-B, HLA-C, HLA-G, HLTF, HMGB2,
HMGN2, HMGN3, HNRNPA0, HNRNPAB, HNRNPC, HNRNPK, HSD17B10, HSP90AB1, HSPA5, HSPA8, HSPA9, HYOU1, IARS1, ID1, ID3, IDH1, IER2, ILF2, IMPA2, IMPDH2, INPPL1, INTS13, ISG15, ITM2B, JTB,
JUND, JUP, KANSL2, KARS1, KHDC4, KLF4, KLHDC2, KPNA2, KRT10, KRT80, KTN1, LAMP1, LAMTOR1, LAPTM4A, LAPTM4B, LARP1, LETMD1, LGALS3BP, LONP1, LPL, LRRC47, MAGEA3, MAGEA6, MAL2, MAPK6,
MARS1, MAT2A, MATR3, MCM2, MCM3, MCM5, MCM6, MCM7, MDH2, MED10, MEST, MFAP1, MGST1, MIF, MMADHC, MORF4, MORF4L1, MRFAP1, MRPL15, MRPL24, MRPL3, MRPL36, MRPL40, MRPL49, MRPS2,
MRPS21, MT-CO3, MT1HL1, MTARC1, MTCH1, MTHFD1, MTHFD2, MYC, NAA50, NACA4P, NARS1, NAXE, NBPF10, NBPF14, NBPF15, NCOA4, NDUFB9, NDUFS3, NDUFV1, NEAT1, NFE2L1, NGRN, NIBAN1, NOLC1, NONO,
NOP10, NOP58, NORAD, NQO1, NR3C1, NUCLEOLIN, NUPR1, ODC1, OGT, OLR1, OXA1L, PABPC4, PAIP1, PARK7, PARP1, PCID2, PCNA, PCOLCE2, PCSK9, PDE2A, PDE3A, PDF, PDIA6, PDLIM1, PEDS1-UBE2V1,
PFKM, PFN1, PFN2, PGRMC1, PHB2, PHGDH, PKD1P1, PNMA1, POLE3, POLR2G, POLR2H, POP5, PPP1CA, PPP1CC, PPT1, PRC1, PRDX4, PRDX5, PRDX6, PRNP, PRPF19, PRPF8, PRSS21, PRSS23, PSAP,
PSAT1, PSMA4, PSMA6, PSMB1, PSMB3, PSMC1, PSMC3, PSMC5, PSMG2, PSPH, PTBP1, PTGES3, PTP4A1, PTP4A2, PUF60, PXDN, QARS, RAB10, RABAC1, RAD1, RAD21, RAN, RBBP7, RBM39, RBM4,
RBMS1, RCC2, RCN1, RFC4, RNF182, RNF44, RNPEP, RNPS1, RPL18AP3, RPL30, RPL4, RPL7L1, RPN1, RPN2, RRM1, RRM2, RSL24D1, RTN3, RTN4, SAC3D1, SARS1, SCD, SCIN, SDHA, SDHAP1,
SEC11A, SEC16A, SELENOS, SERBP1, SET, SETP4, SF3B5, SGK1, SHLD2, SHMT2, SIK1, SLC16A1, SLC16A6, SLC1A5, SLC25A3, SLC25A5, SLC25A6, SLC27A2, SLC38A1, SLC38A2, SLC3A2, SLC7A11, SLC7A5, SLPI, SNAPIN,
SNHG1, SNHG7, SNHG8, SNRPA, SNRPD3, SPCS1, SSRP1, STARD7, STEAP4, STOM, STUB1, SUPT16H, SYBU, TAF7, TALDO1, TARS1, TCEA1, TCEAL4, TEAD1, TFRC, TGFBR3, TIMP3, TKT, TM9SF2, TMBIM6,
TMEM123, TMEM147, TMEM203, TMEM9, TMX2, TOMM20, TPD52L2, TPX2, TRIB3, TRIM28, TRMT112, TSG101, TSPAN6, TUBA1A, TUBB, TUBB6, TUFM, TXNDC5, TXNIP, TXNRD1, UBA2, UHRF1, UHRF2, UNG, UQCRC2,
UQCRFS1, VDAC2, VKORC1, WARS1, WDR83OS, WFDC1, XPOT, XRCC6, YARS1, YBX1, YME1L1, YTHDF1, YWHAG, YWHAZ, YY1, ZFAS1, ZMPSTE24, ZNG1A

Experiment: YY1 KD HUMAN GSE14964 CREEDSID GENE 515 DOWN
